# BRD-K95014129

Organism: Homo sapiens
Source: Harmonizome dataset LINCS L1000 CMAP Chemical Perturbation Consensus Signatures
Set type: small molecule perturbation
Association: gene-small molecule associations by differential expression of gene following small molecule perturbation
Measurement: gene expression by L1000 assay

Increased expression (253):
QSER1, SSX2IP, WSB2, MAGEA12, VPS26C, RIMS2, SPOP, CDC42SE1, LPP, TMEM135, ADAMTS1, SSX3, MAP3K12, SYNC, ZNF23, TTLL3, PGRMC1, MAGEA3, ANXA7, RYBP, VIPR1, PSMB1, IRF1, TULP4, SSPN,
ELOVL5, TFRC, TNXB, KIAA0040, ACKR4, ACKR3, UCP2, QPRT, CHGB, CISD1, TBC1D9, H3-3B, PCDHB1, VEGFD, UCP1, SEC63, SLC1A6, ENDOD1, PABPC1, FILIP1L, MEIS1, OSTM1, SLC25A36, HPS1, TMED5,
DUSP12, YIPF6, HIVEP2, NDUFB2-AS1, PARP12, PHLPP2, RO60, BCL6, STEAP4, TBX3, RAB21, ZNF451, RPIA, ACKR1, TMEM50A, WWOX, MEP1B, DUSP5, PIK3C2A, VCX2, GFOD3P, TPM1, INPP5A, NR4A2, REV3L,
MRPL49, KLHDC2, LIMA1, TMEM140, RAP1B, ZNF276, VWF, PDHX, LIN7C, WDR45, SLC52A1, EDNRA, PANK3, ARID4B, ASCC3, ZZZ3, PLXDC1, TMEM120B, WAC, TNFRSF1B, CDK1, CD3D, ST6GALNAC5, NR2C1, SENP5,
HEATR6, RPGRIP1L, ZNF702P, CLIC4, ATP2A2, DNAJC24, ZNHIT6, CYP11A1, FOXL2, STARD7, SRR, INPP4A, GASK1B, PPP1R17, TFDP2, USP33, GABRE, ATF3, DDR2, CHI3L2, METTL25B, UBFD1, CPED1, AGO2, PRUNE2,
GNG5, CEP85, HIGD1B, APOLD1, CHSY1, APOA4, PSG2, MAN2A1, PSMG1, SPON2, HCCS, LAMP3, DYRK2, NKAIN1, TTLL7, SULF1, ALDH3B2, PDK3, TMCO1, OPA1, VAMP7, ZNF83, UBP1, GSTCD, GOLGA2P5,
DNAJC15, CELF3, LBR, FKBP9, STX2, HEG1, NEUROD1, CDKN1B, KRT84, RAMP2, ITSN1, SQSTM1, GYPE, B4GALT3, COL15A1, USP9X, SMC6, MINDY2, B3GALNT1, SLC12A7, ACAD10, CER1, FOXK2, TMCC1, DPH2,
STX4, MAPK9, MAB21L1, EDAR, IRAK4, CAND1, HMGN2, FAM131A, EMC1, CHPT1, PNPLA4, HMGCL, KRT19, PSME4, RNF14, FOXA1, TNFAIP3, TSR2, ZNF248, ITIH5, CDR2L, DIXDC1, AMELY, CTSZ, ZBED5,
TSPAN5, SDCBP, MBD5, FAT1, ASTN2, PPP2R5E, MCL1, CDKAL1, ZBTB24, ZNF7, FGF18, PKN2, CYLD, POGLUT1, DAG1, NUP107, PHOX2B, PAK6, PDCD2, ZDHHC17, ZNF154, ZNF250, C1QA, PPP1CC, ZWINT,
ZNF14, TTC19, MTUS1, HMGXB4, RRAD, SLC4A7, YEATS4, RAB6A, ARHGEF5, ARL8B, HNRNPR, MARK2, ANGPTL2, BEST1, NUAK1, MX2, SULT1A2, CDK8, PBX3, GPR161, ADCY3, MAP3K3, SMARCD2, THBS3, CA11,
LAMA1, NHLH2, NEU2

Decreased expression (304):
MAEA, TPD52L2, SLC12A1, NPY1R, ADH6, GRHPR, MYO16, MCM3, KBTBD11, TEX10, DLGAP2, MSRA, KCNA2, ALDH4A1, GLYAT, EDF1, MYL1, MYH15, ADGRA3, KCNJ1, CHERP, ELOB, SERPINA4, PAH, MRPS2,
EPHX3, DHFR, BCAN, ZNF444, BBOX1, CYP4A11, SLC5A2, MST1, TCN1, CSF3R, FRS3, CD320, SLC43A1, NVL, USP29, UBN1, TMEM11, LRP1B, SLC22A11, PLCG2, TECR, RASL10A, HIBCH, COX6B1, SLCO5A1,
CDO1, AFM, DPY19L1, TAS2R3, LIPC, ST3GAL6, FOXG1, VPREB3, KANK1, DRD5, DHX32, SLC22A8, FAM193A, FA2H, PRSS50, CORO2B, LILRA2, APOM, MERTK, SYN3, PTH1R, AHCY, OLIG2, ABCC2, LECT2,
DCTN1, CPN1, EVC, UNG, CETP, CYP3A43, THOP1, ALB, CCDC198, SSTR1, SATB2, TACC3, PRTN3, UBA52, MCF2L2, YTHDF1, KLF3-AS1, FAM174C, EIF3F, RBM42, HGFAC, SLC75A1, PRDM12, UMOD, PRPF6,
REEP2, CRHBP, ITM2C, G6PC1, SCAND1, CEBPE, MPST, ARL14, SLC13A3, GPM6A, TBCA, SLC27A2, TNFRSF1A, GAS2, MT1M, NOX3, NTNG1, FAM171A1, SLC22A6, PACC1, SALL1, RASAL1, ITGA2B, TEKT2, TNFSF11,
FKBP11, NDUFS3, ACOX3, GIPC2, TYRO3, SGTA, PACSIN3, LRRC19, KCNF1, SOX9, GAD2, HMGB1, KIF26B, PRRC2A, HEXA, ANGPTL3, CLPTM1, ALDH1L1, CPN2, KNG1, NPY5R, ACTN3, SETD3, TCL6, C2orf72,
CCL16, NUBP2, DHRS7B, ADGRB3, PLA2G2E, UNC93A, EEF1B2, TNFRSF17, RGS19, SLC2A5, KIF24, KIFC3, ACTN1, UGT2B4, ZBTB7C, POU6F2, SLC5A12, SOX3, SOX10, SIGLEC15, RSU1, MFGE8, DPYS, CD9, NKX2-2,
MMP9, SIL1, GNAI2, MKI67, HJURP, CAPN11, PLIN3, HGD, CEACAM7, MIA2, ATP5ME, LPA, OR3A1, CLTA, CLTCL1, PCDHA6, GABRP, RGS20, SMOX, G6PC3, ACRV1, RNASE2, MAST4, EIF3K, MAP2K5,
SMYD2, LSM7, RPL28, CLN6, SPAM1, CA2, EPHA5, CLMN, GABRB2, IQGAP2, TMPRSS11E, SSNA1, WDR41, CNGA1, HSPA2, POLE, XRCC4, AIRE, GNAT3, HS3ST3A1, AMPD1, VPREB1, DUSP22, ZNF839, TKTL1,
TTC1, TTYH1, RNH1, FAM32A, PKMYT1, LTB4R, PLD3, CLEC11A, NDUFB4, NCAN, SOX15, CELA3B, UBAP2, CTNNBL1, TSPAN8, CDH12, APOC2, PCDHGA9, TSGA10, MAGEB3, BFSP2, SLCO4A1, LDOC1, SCNN1B, ISOC1,
CDH8, INPP1, EPX, SUPT5H, MAP1S, MLNR, TMOD2, ORM1, TMEM258, POP4, TREH, NEDD8, RUSC2, AAMP, MS4A3, PLPPR1, PLG, HPD, MAB21L4, AMOT, RCVRN, DGKI, RNPS1, DDX3Y, CLDN10,
PRDM11, CST3, CYP7B1, ALDH5A1, EML3, SSTR3, GRIK3, ATP4B, NRGN, LALBA, PHGDH, OR7A5, CLSPN, TSPAN4, COPE, ADGB, NPHS2, ANKRD2, CCDC144A, USP22, JPT2, CEP76, CFAP46, YIPF3, GALR3,
SLC28A3, CYP27B1, CAPNS1, OR1E1
